Transcriptional Quiescent Muscle Vivo GSE97399 4
Mus musculus, Enrichr library RNAseq Automatic GEO Signatures Mouse

Study: GSE97399
Set type: genes differentially expressed between conditions of a GEO RNA-seq study

Up-regulated or higher (250):
Il1r1, Pcdhb9, Gsn, Pi4k2b, Cntf, Dnajb1, Atp1b2, Calcr, Ddx3y, Ces1d, Tcp11l2, Hs3st3b1, Aqp4, Axl, C1ra, Ncoa7, Tmem47, Slc43a1, Lep, Ubb, Erap1, Itfg1, Wfdc18, Ltbp4, Msmo1,
Tmbim6, Lhx8, Klf11, Csn1s1, Scd1, Usp22, Serpinh1, Csn2, Rrm2, Snd1, Gm10837, Tm9sf2, Avpr1a, Pdgfra, Ppp1ccb, Tmem254, Col6a6, Ccl19-ps4, Iglv2, Igfbp5, Fzd4, Aebp1, Stam2, Gm6055, Dnajb9,
Eif2s3y, Gpd2, Kera, Phkb, Angptl7, Osgin1, Tnfrsf21, Tmx2, Csn3, Anxa11, Cnn3, Camk2a, Atp6ap2, Antxr2, Plcd4, Hspa1b, Lss, Krt5, Fam124a, Mpo, Glul, Vcp-rs, Retn, Gpr155, Sorcs2,
C3, Ntf3, Ghr, Tnfaip6, Mcm4, Col4a1, Kcng1, Fmod, Sowahc, Slc43a3, Numb, Gm11400, Psmd5, Rgs4, Slc10a6, Musk, Ror1, Rora, Rab5b, C2cd2, Cd151, Cidea, Ighg2c, Anxa4, Igf1, 9330159F19Rik,
Slc16a3, Pex13, Fgf4, Egfr, Steap4, Hspa1a, Bag3, Prox1, Chrna1, Mup10, Cant1, Sec23a, Pdgfrl, Ccdc8, Hspe1, Cdo1, Gm5537, Smoc2, Man2b2, Cma1, Col6a3, Hspb1, Atp1a1, Itm2a, C1s1,
Chtf8, Upk3b, Cilp, Cfh, Tbc1d15, Cbfa2t2, Ncstn, Lpar4, Lypd3, Ubc, Tmem229a, Hsd11b1, Pcx, Ryr3, Pck1, Cpxm2, Trp53inp1, P4ha2, Zscan29, Idi1-ps1, Serpina3m, Atg9a, Emc1, Rpl34-ps1, Slc2a3,
Elovl4, Ptgfr, Ret, Angptl1, Dag1, Enpp4, Csf1, Tmem45b, Ucp1, Pakap, Clstn2, Ankrd1, Zfp708, Cyp2j6, Serpina3b, Ubb-ps, Hspa5, Fkbp5, Bmp4, Chil3, Mest, Ighg1, Lamc3, Rnf13, Neb,
Jun, Gm20481, Egr1, Dnaja4, Hbp1, Scara5, Hsph1, Capn6, F2r, Atoh1, Il11ra2, Usp54, Insig2, Ipo9, Lmbrd1, Dnaja1, Cimap1d, Adamts13, Tmeff2, Heph, Adamtsl2, Elane, Igha, Hspd1, Notch3,
Sspn, Nid2, Sytl2, Ppp1r15a, Lman2l, Adrb2, Sp2, Adamts5, Cpa3, Adrb3, S1pr3, Wdtc1, Snx19, Tsc22d1, Megf10, P4ha1, Csn1s2a, Olfml2b, Ccng2, Ltbp1, Mmp3, Ttn, Kcnf1, Enpp2, Agl,
Trf, Asah1, Chodl, Wap, Cpq, Hspa8, Lrp5, Sgce, Gm9726, Rhbg, Gm4017, Slc2a10, Tmx1, Esr1, Thbs2, Gpr20, Klhl24, Enpp5, Zfp36l1, Gem, Ttyh1, Abca5, Crispld2, Dclk1

Down-regulated or lower (249):
5031439G07Rik, Adnp, Aebp2, Agap3, Akt1, Alyref, Ankrd11, Anxa3, Arglu1, Arhgdig, Arl4d, Asxl1, Atp9a, Atxn2, Axin1, Baz1a, Bptf, Brd1, C1galt1, Cables2, Cald1, Ccdc71l, Ccnyl1, Cdk11b, Cdk13,
Cdk2ap1, Cebpb, Cenpb, Cep170b, Chd7, Ckap4, Clcf1, Clstn1, Cmip, Crebbp, Crebzf, Crip1, Crls1, Csnk1g2, Csnk2a2, Ctdspl, CYHR1, Dgkh, Dmwd, Dnajc21, Dvl1, Dyrk1a, Egln1, Eid2, Epb41l1,
Erdr1x, Fam120a, Fam193b, Fbrsl1, Fbxl14, Fbxl17, Fbxo33, Fbxo45, Fndc10, Foxk2, Foxo6, Furin, Gatad2a, Git1, Gls, Gm10036, Gm10243, Gm10275, Gm12896, Gm13841, GM15662, Gm15666, Gm26992, Gm4332, Gm5979,
Gm6206, Gm8210, Gm8580, Gna12, Gpbar1, Heca, Hipk2, Hnrnpa0, Hnrnph1, Ier5, Ier5l, Inf2, Jdp2, Kdm1a, Kdm6b, Khdrbs3, Khsrp, Kif13a, Kmt2a, Kmt2b, Kmt5a, Larp1, Larp1b, Lars2, Lpgat1,
Lrp3, Luc7l3, Map4k4, Mapkapk2, Ebf3, Marcks, Mark1, Marveld1, Mast2, Mbd2, Med13, Mex3c, Mex3d, Mllt6, Mprip, Mrip-ps, Mta1, Mtss2, Nab1, Nfat5, Nfix, Nfkb1, Nipbl, Osbp, Pabpn1,
Paxbp1, Phc2, Phf2, Plekhm2, Pmepa1, Pold4, Ppp1r12c, Ppp2cb, Ptpn23, Pura, Purb, Qki, Rab21, Ranbp9, Rapgef1, Rbm15b, Rbm25, Rcc2, Rcor1, Reps1, Rhoq, Rhou, Rnf19b, Rnpepl1, RP24-502D8.3,
Rpl10, Rpl10a, Rpl12, Rpl19, Rpl21, Rpl23, Rpl23a, Rpl24, Rpl30, Rpl31-ps8, Rpl32, Rpl35, Rpl35a-ps2, Rpl35a-ps3, Rpl35a-ps4, Rpl35a-ps6, Rpl35rt, Rpl36a-ps2, Rpl36a, Rpl37, Rpl37a, Rpl39, Rpl5, Rpl9, Rpl9-ps7,
Rps10, Rps12-ps3, Rps12l1, Rps13, Rps13-ps2, Rps15a, Rps17, Rps20, Rps21, Rps23-ps1, Rps24, Rps26, Rps27a-ps3, Rps6, Rps7, Rps8, Rrbp1, Rybp, Ryk, S100a10, Safb2, Sap30l, Sbsn, Scn5a, Selenon,
Serpine1, Sfpq, Sirt1, Ski, Slk, Smad4, Smurf2, Sphk1, Sppl3, Spred1, Spry2, Srf, Srsf2, Tada2b, Tbc1d16, Tead1, Tent4a, Tesk1, Tle4, Tmem243, Tmem259, Tnrc6c, Tpt1, Tpt1-ps3, Tra2a,
Trio, Trir, Ttc19, Ttc7b, Ubn1, Ubn2, Ubp1, Ubr5, Ugcg, Usp7, Whr1, Wnk1, Wnt4, Wtip, Xkrx, Ybx3, Zcchc14, Zdhhc18, Zfp704, Zfp777, Zfpm1, Zfta, Znrf2, Zswim6
